Organism: Homo sapiens
Source: Harmonizome dataset LINCS L1000 CMAP Signatures of Differentially Expressed Genes for Small Molecules
Set type: small molecule perturbation
Association: gene-small molecule associations by differential expression of gene following small molecule perturbation
Measurement: gene expression by L1000 assay

Increased expression (69):
ATF3, DDIT4, CTSK, HLA-DQA1, MTHFD2, IFI27, HMGCS1, HMOX1, INPP1, KLF4, TXNRD1, GPNMB, DUSP5, ETS2, THBS2, XBP1, SGK1, JUND, SIK1, DNAJB1, F2RL1, UGDH, HERPUD1, GADD45A, KRT14,
CDKN1A, PLEKHM1, KLF5, MAN1A1, AKR1B10, RABGGTB, IER5, BMP2, INSIG1, EIF1AX, UPP1, INHBA, ATP2B1, SLC7A11, GLS, FOSB, NR4A1, TUBB2A, FOSL2, SFN, FOSL1, MAFF, HBEGF, PLK2, IL32,
TUBB2B, MSMO1, LRRC15, CEP15, LDLR, KCNK1, FEZ1, CXCL9, CCN5, MMP3, PAPSS2, CXCL14, KRT6A, XIST, SCG2, PHLDA2, 1060P11.3, THBS1, DUSP1

Decreased expression (29):
ALDH1A2 TACSTD2 PROM1 RPS4Y1 SPTBN1 TGFBR3 ITPKB SFRP1 RARRES1 TNFSF10 GANAB SORL1 PDZRN3 RHOBTB3 MGP LTBP3 IGFBP2 NRP1 GATA2 GNAS FAM171A1 CCNF TBC1D4 MAGEA6 SVIL
JADE2 LEF1 PLK1 MAGEA3

Set: BRD-K03109492_-666_HT29_6.0_h_10.0_um
